Organism: Homo sapiens
Source: KEA3, L1000FWD kinase drug targets library
Content: genes that change under drugs that target the kinase (L1000)

Genes (468):
ABAT, ABCA8, ABCG2, ACAT1, ACKR3, ACOX2, ACSL5, ADAM28, ADCY7, ADD3, ADGRG6, ADH1B, ADIPOQ, ADM, ADRB2, AGR2, AHNAK2, AKR1C3, ALDH1A3, ALDH5A1, ANO1, ANXA1, ANXA6, AOC1, APOBEC3B,
APOBEC3G, APOD, AQP1, AREG, ARL8B, ASCL1, ASMTL, ASNS, ASPN, ASRGL1, ASS1, ATF4, ATP1A2, ATP2A3, AZU1, BANK1, BCL2A1, BEX1, BNIP3, C1QA, C5AR1, C7, CA12, CA8, CA9,
CADM1, CAPG, CARS1, CAVIN1, CBS, CCL2, CCL5, CCNB2, CCND1, CCNF, CD24, CDC45, CDH1, CDH2, CDK2AP1, CDKN1C, CDO1, CELF2, CFH, CH25H, CHEK2, CHGB, CHI3L1, CHRDL1, CHST15,
CKLF, CLCA4, CLCN3, CLEC11A, CLEC2B, CLEC3B, CLEC5A, CLTB, CNIH4, COBLL1, COG7, COL6A3, COL7A1, COLEC11, CRABP2, CRYAB, CTSH, CTSK, CXADR, CXCL1, CXCL10, CXCL11, CXCL3, CXCL5, CXCL8,
CXCR4, CYLD, CYP1A1, CYP1A2, CYP4B1, DBI, DCN, DCXR, DDR1, DDX21, DDX3Y, DDX60, DEFB1, DEGS1, DGKZ, DHRS9, DKK1, DLK1, DMD, DNAJC12, DNMT3B, DPT, DPYSL3, DSP, E2F2,
ECM1, EEF1A2, EFNA1, EGLN3, EIF1AY, EIF5A, ELANE, ENPP2, EPHA3, EPN2, ERBB4, ESRRG, EVL, EZR, FABP4, FABP5, FBLN1, FCGBP, FGB, FGG, FHL1, FMOD, FN1, FOLH1, FOXO1,
FXYD2, GAL, GALNT1, GALNT12, GALNT3, GATM, GBP1, GDI2, GEM, GJA1, GNG11, GOLGA8H, GP2, GPC4, GPRC5A, GPX3, GSN, GSTA1, GSTT1, GYG2, H1-10, HERC5, HERC6, HES1, HHEX,
HIP1, HIPK1, HIPK2, HLA-DMB, HLA-F, HMGA1, HOPX, HOXC10, HOXC6, HOXD1, HPGD, HSPA6, HSPA8, HSPH1, ID1, IDO1, IFI16, IFI27, IFI44, IFI44L, IFI6, IFIH1, IFIT1, IFIT3, IFITM1,
IGF1, IGF1R, IGFBP5, IGFBP6, IGFBP7, IL17RB, IL1RN, IL2RG, IL6ST, IL7R, INPP5F, IPCEF1, IRS2, ISG15, ISLR, ITGAM, ITIH5, ITM2C, ITPR1, ITPR3, KCNN3, KDM3A, KDM4B, KDM5D, KDM6B,
KLF2, KLF4, KLF6, KLHL2, KRT13, KRT19, KRT20, KRT4, KRT5, LAMP3, LAP3, LAPTM4B, LPXN, LRRN3, LY6E, MAF, MALL, MAOA, MAOB, MAP4K4, MAZ, MCOLN1, MDFIC, MEIS1, MEIS2,
MFAP5, MFHAS1, MFNG, MME, MMP2, MNAT1, MORC4, MRPS2, MS4A3, MSLN, MTCL1, MTF2, MUC1, MUC16, MUC4, MX1, MX2, MXRA5, MXRA7, MXRA8, MYB, MYBPC1, MYH10, NAXD, NCALD,
NCAM1, NDRG1, NEFL, NELL2, NGRN, NKTR, NOTCH1, NPIPB3, NPTX2, NR4A2, NRCAM, NRIP3, NT5E, NTRK2, NUDT11, NUPR1, NUTF2, OAS1, OAS3, OASL, OLFML2A, OLFML3, OXSR1, P2RY14, P3H2,
PAEP, PALLD, PCBP2, PCK2, PCSK1, PDE2A, PDE4D, PDGFD, PEG3, PHGDH, PHLDA2, PI3, PKM, PLA2G2A, PLAT, PLBD1, PLEKHJ1, PLIN2, PLS3, PLXNC1, POLR2L, PPIF, PPP2R3A, PRAME, PRKCA,
PRNP, PROM1, PRSS21, PRTN3, PSAT1, PSCA, PSD3, PSMB9, PSMD10, PTGDS, PTGER2, PTGER4, PTHLH, PTN, PTPRE, PTPRN2, PTPRO, PXDN, PYCARD, PYCR1, RAB20, RAPGEF5, RBCK1, RBM3, RBP1,
RGS2, RGS4, RIPOR2, RNASE1, RPL10, RPL27A, RPS4Y1, RPS5, RSAD2, RUBCNL, RYBP, S100B, SAMD4A, SCGB1D2, SCGB2A2, SCN3A, SCRG1, SELENBP1, SELENOP, SERPINA3, SERPINA5, SERPINB9, SERPINF1, SERPINH1, SFN,
SFRP1, SHB, SIRPG, SLC16A3, SLC1A1, SLC25A15, SLC25A36, SLC25A6, SLC2A3, SLC38A1, SLC3A1, SLC47A1, SLC6A14, SLC6A8, SLC7A1, SNRPE, SOD2, SORBS1, SORL1, SOX10, SOX4, SPARC, SPATS2L, SPINK2, SPINK5,
SPOCK2, SRPX, SRRM2, SRSF11, ST3GAL5, STAB1, STAR, STAT1, STC1, STEAP1, STS, SULT1A1, SUMO3, SV2A, TACC2, TAP1, TCF21, TCL1A, TCTA, TFAP2B, TGFBR2, TIAM1, TIMP3, TIPARP, TKTL1,
TLE4, TLK2, TMEM158, TMEM45A, TNFAIP3, TNFRSF11B, TNFRSF21, TNIK, TNPO1, TNS3, TPD52L1, TRAPPC2L, TREM1, TRIM22, TSC22D3, TSPAN13, TSPAN4, TSPAN8, TTN, TUBB2A, TUBB6, TWIST1, TXNL4B, UCHL1, UGDH,
UPK1A, USP18, USP6NL, VCAN, VPREB1, WARS1, WSB2, XAF1, XIST, YBX3, ZCCHC24, ZFP36L1, ZIC1, ZMIZ1, ZNF292, ZNF43, ZNF652, ZW10

Set: FLT3 CPC001 HCC515 24H:BRD-K76064317-001-03-2:10
